CTC-228N24.3-ASO_G0245937_AD_05-DEGs
Homo sapiens, Enrichr library FANTOM6 lncRNA KD DEGs

Set type: genes differentially expressed after knockdown, knockout, mutation or overexpression of the named gene
Resource: https://fantom.gsc.riken.jp/6/

Up-regulated or higher (6):
- TADA2B (transcriptional adaptor 2B)
- MED27 (mediator complex subunit 27)
- HEXD (hexosaminidase D)
- TENT5C (terminal nucleotidyltransferase 5C)
- MRGPRF (MAS related GPR family member F)
- SFT2D3 (SFT2 domain containing 3)

Down-regulated or lower (9):
TMEM63B, MT1L, SLC12A2-DT, MT1F, DIRAS1, TIMM21, KHDRBS3, SAT1, LMBRD1
